CPC002 HA1E 24H-glimepiride-10.0
Homo sapiens, Enrichr library LINCS L1000 Chem Pert

Set type: genes differentially expressed after treatment with a drug or compound
Resource: https://clue.io/

Up-regulated or higher (150):
ABCC6, ACTL7A, ADRA1A, AHCYL2, ALG12, AMPH, APOOL, ASPN, ATP1B1, ATP2C1, BRD3OS, BZW1, CAPG, CD8B, CDH3, CEP76, CHAC1, CLOCK, CMAS, COPS7B, CPD, CRYGB, CRYGC, CWH43, CXCR4,
CXCR5, CYP2E1, DGCR6L, DIPK2B, DNAJB4, DNMT1, DTNA, DYNC1LI2, DYNLT3, EI24, ELOVL6, ENDOU, EPM2A, ETF1, ETS1, FHL1, FOXM1, FSD1, FZR1, GATA1, GMNN, GSAP, GUF1, H2BC8, HAVCR1,
HUNK, HUS1, IFNAR1, IFT122, IGHMBP2, IL16, IL6ST, IMPG1, INO80B, INTS9, IQGAP1, IQSEC3, IREB2, ITGA2B, ITGB1BP1, ITIH4, KARS1, KCNA2, KCND3, KCNJ5, KCNQ1, KCNS1, KIAA0894, KLHDC8A, KLHL26,
LAMA5, LAMC3, LDAH, LDHA, LGALS8, LHCGR, LIMCH1, LIMK1, LONP2, MAPRE3, MARS1, MLEC, MOCS2, MOG, MYCBP, MYO1F, NFKBIB, NPEPL1, NR0B1, NR3C1, NR4A2, NRIP3, NRXN2, OR10J1, OSBPL7,
P2RY13, PAIP1, PATJ, PCBD1, PCNA, PGAM1, PGGT1B, PGM5, PHKA1, PIP4K2A, PLCE1, PLPBP, POU3F2, PRKX, PRL, PSG3, PTMA, RBKS, REEP4, RPA1, RREB1, RTN3, SERPINB13, SFRP1, SNX11,
SPICE1, ST6GAL1, ST8SIA2, SYNRG, TAFAZZIN, TAPBPL, TAX1BP1, TBC1D1, TBX10, TCP11L1, TIMP3, TJAP1, TM4SF1, TM9SF1, TNFAIP8, TNFRSF9, UBR7, UGDH, USP15, WASHC3, WSB1, WWC2, YME1L1, ZNF329, ZNF33B

Down-regulated or lower (60):
HYOU1 DPYD ADCY2 MAST2 PPP2R3C AURKA ACADL DNAL4 GULP1 SZRD1 BAHD1 DNAJC9 ARHGAP25 AKR1C1 DSCR4 EBF2 ATG3 EHMT1 PRKACA CBFA2T2 ST3GAL5 PRB1 NALF2 CHRNB1 C6orf62
FADS3 CIB2 ARPP19 NTRK2 BEND5 GABRA4 CLDN7 CPS1-IT1 IGFBP2 CCDC33 ARPC4 BABAM2 MAGEB2 HADHB ARID1A NVL REX1BD ABCC3 EVA1B ZNF287 ELOC HLA-DOA CPS1 DEPDC5 IGF2BP2
CCL5 DHRS12 DHRS2 PGRMC1 GORASP2 CEP135 ATP4A ESRRA EPHA7 GAP43
